Gene set: Chlorpyrifos-82 mg/kg in CMC-Rat-Kidney-5d
Species: Rattus norvegicus
Database: Enrichr library DrugMatrix
Set type: genes differentially expressed in rat or human cells and tissues after a compound
Resource: https://ntp.niehs.nih.gov/drugmatrix/

Up-regulated or higher (267):
Abca2, Abcc4, Acaa2, Acadm, Acox1, Adrm1, Adss2, Agrn, Agxt2, Ahcy, Ak3, Ak4, Akr1b1, Ankrd13c, Ankrd46, Arf4, Arhgef18, Atp5pb, Atp6ap2, Atp6v0e2, Bdh2, Bkgd, Bri3, Bsg, C13h1orf115,
C13h1orf116, Cbx6, Ccng1, Cdc50a, Cdh1, Cdip1, Cdo1, Chd1l, Clcnka, Clp1, Cltc, Cnot8, Cnpy3, Coa5, Col4a1, Col4a5, Copa, Cops6, Cpt1a, Crat, Cstb, Ctbp1, Ctdsp1, Cth, Cubn,
Cul3, Cxxc5, Cyp2e1, Cyp4a8, Dab2ip, Dazap1, Dcn, Decr1, Dio1, Dmgdh, Dock8, Dpp4, Dsp, Eci3, Efr3a, Egln1, Ehhadh, Eif5, Emc3, Epcam, Ephx2, Eps8, Ergic1, Ermp1, Esd,
Ethe1, F5, Fat1, Fem1b, Fhl1, Fmo1, Folr1, G3bp2, Gamt, Gclc, Gclm, Gdi2, Gspt1, Gsta2, Gstp1, Gstt3, Haao, Hacl1, Hadh, Hadhb, Hand1, Hcfc1r1, Hdac6, Herpud1, HIAT1,
Hibadh, Hipk1, Hk1, Hmgn1, Hp1bp3, Hpn, Hprt1, Hsbp1, Hspa8, Idh3g, Igfbp5, Immt, Inhbe, Jade1, Kdelr1, Khk, Kiaa1191, Pnp, Kmt5a, Krt7, Larp4b, Ldha, Ldhb, LOC100125365, LOC103690178,
LOC120102456, LOC679725, LOC690109, Maf1, Marchf6, Mdh2, Mgat3, Mgat4b, Mgll, Mgp, Mgst1, Micos10, Mif, Minpp1, Mllt6, Mpc1, Mphosph8, Mpp1, Mrfap1, Msrb1, Mtarc2, Myh9, Nat8f3, Ndfip1, Ndufb11,
Ndufs7, Nfib, Nlgn2, Nr0b2, Nr1d2, Nr2f2, Nrep, Nudt4, Nupr1, Olig1, Orai1, Osgin1, Oxa1l, Pabir1, Palm2akap2, Papss1, Pbld1, Pccb, Pck1, Pdk2, Pef1, Perp, Pitpnm1, Plbd2, Plec,
Plekhb2, Plod2, Pnpla2, Ppfia4, Ppp1cb, Ppp1r1b, Ppp2ca, Prkar2a, Prodh1, Prss8, Psma6, Pttg1ip, Pum2, Pxmp4, Pyroxd2, Rab11b, Rab29, Rab5if, Rad23b, Rai14, Rap1gap, Rbbp7, Rbm39, Rere, Retsat,
Rfk, Rhoa, Rhog, Rmnd5a, Rnf10, Rnf128, Rnf5, Rpl23, Rpl6, Rps3a, Sec31a, Septin4, Shank3, Slc13a2, Slc22a2, Slc22a5, Slc25a10, Slc27a2, Slc39a8, Slc3a1, Slc48a1, Slc4a4, Slc6a18, Slco1a1, Snx2,
Snx3, Snx33, Snx5, Son, Sorbs1, Sostdc1, Spred2, Sptbn1, Srsf11, Stard7, Strn4, Stt3b, Sulf2, Sult1a1, Sypl1, Tjp1, Tln1, Tmed9, Tmem183a, Tmem50b, Tnfsf12, Tns1, Tpt1, Trappc13, Trim28,
Tsen34, Tspan3, Ttyh3, Ube2b, Ubl3, Ubr4, Uhrf2, Uqcrc2, Usp7, Uty, Vdac3, Vegfa, Zbtb7a, Zc3h7b, Zfand6, Zfc3h1, Zmynd8

Down-regulated or lower (333):
Aadat, Abhd17c, Acsl4, Acta2, Actl6a, Acy1, Acyp1, Adprs, Aif1, Aifm1, Akr1a1, Akr7a3, Alas2, Aldh6a1, Amacr, Amfr, Anapc11, Anpep, Anxa1, Ap2m1, Apcs, Aqp7, Araf, Arl2bp, Armc10,
Aspa, Atp1b1, Atp5f1a, Atp5f1c, Atp5f1d, Atp5mc1, Atp5mc2, Atp5mc3, Atp5po, Atp6v0b, Bckdhb, Bend5, Bmal1, Bola1, Bola3, Btg2, C18h18orf32, C1h11orf58, Calb1, Calm2, Calm3, Calml4, Capn15, Cavin3, Cbs,
Ccn2, Cd74, Cdc42, Ces1c, Cggbp1, Churc1, Ciapin1, Cidea, Cisd1, Cisd3, Cltrn, Cmbl, Col6a3, Comt, Coprs, Cops9, Copz1, Cotl1, Cox5a, Cox7b, Crtap, Crym, Ctsl, Cwc27, Cx3cl1,
Cxcl12, Cyb5a, Cyb5b, Dao, Dcxr, Ddc, Ddit4l, Defb1, Depp1, Dis3l, Dnajc15, Dnajc3, Dpys, Dus1l, Dusp2, Dusp7, Dync1li2, Echdc1, Echdc2, Eef1b2, Eef1g, Ehd1, Eif2s1, Eif4a1, Eif4g2,
Erp29, Espn, Ezr, Faap24, Fads1, Fahd1, Fahd2a, Fam98a, Fbln5, Fbp1, Fh, Fkbp1a, Flna, Fmc1, Fos, Fuom, Fxyd2, G0s2, Gadd45a, Galnt2, Gatm, Gbe1, Glod5, Glul, Gnmt,
Gpx3, Grn, Grpel1, Gsta3, H1f0, Hao2, Hbs1l, Hspa4, Hspa5, Hspbap1, Hspe1, Iah1, Ibsp, Id2, Id4, Igsf11, Inmt, Itpa, Jun, Kansl2, Kat5, Kcna2, Kifc1, Klf9, Klk1b3,
Kmt5c, Lactb2, Lage3, Lamp1, Lamtor1, Lhpp, LOC302085, Lrpap1, Lrpprc, Ltbp4, Lyz2, Macrod1, Mag, Mal2, Mcee, Mcrip2, Mdh1, Med1, Mgmt, Mmp14, Mrpl15, Mrpl27, Mrpl28, Mrps16, Mrps23,
Mrps25, Mrps35, Msmo1, Naxe, Ncbp1, Ndrg1, Ndufa10l1, Ndufa3, Ndufa5, Ndufaf8, Ndufb10, Ndufb5, Ndufb7, Ndufb8, Ndufs2, Ndufv2, Nedd8, Net1, Nid2, Nit2, Nme1, Nme2, Nme3, Npc2, Nsa2,
Nudt16l1, Odc1, Osbpl9, Pacc1, Pcolce, Pdcd6ip, Pdia3, Pebp1, Per1, Pfdn5, Pgk1, Pitpnb, Pkig, Pklr, Plac8, Plpp3, Pmpca, Ppa1, Prdx1, Prdx2, Prelid1, Prodh2, Prph, Prps1, Psat1,
Psma4, Psmb3, Psmd6, Psme1, Psph, Pth2r, Ptpn11, Pts, Puf60, Rab11fip3, Rab17, Rack1, Raly, Ran, Ranbp1, Rbp1, Ren, RGD1561181, RGD1565157, Rheb, Rin2, Rnaset2, Rnf130, Rpl12, Rpl21,
Rpl32, Rpl35a, Rpl39, Rps10, Rps11, Rps17, Rps19, Rps20, Rps6, Rpsa, RT1-Da, RT1-DMb, Rtl8a, Rufy1, Sae1, Samm50, Sar1b, Scnm1, Sdcbp, Sdhb, Selenop, Serp1, Sert1, Slc16a1, Slc19a1,
Slc22a1, Slc22a18, Slc25a30, Slc25a4, Slc29a3, Slc7a12, Smad4, Smad5, Snrpb, Sod1, Sparc, Spp2, Src, Srgn, Ssr2, St3gal5, St3gal6, Stmn1, Sub1, Sumo3, Swi5, Tagln, Taldo1, Tbca, Tceal9,
Tff3, Tle5, Tmed7, Tmem134, Tmem147, Tmem14c, Tmem223, Tmem256, Tmem50a, Tmlhe, Trappc6a, Trim35, Trir, Tsc22d1, Tsen15, Tst, Uck1, Ucp1, Ugdh, UGT1A6, Unc50, Uqcrh, Use1, Vdac2, Vps25,
Vps29, Washc3, Wdr83os, Wfdc2, Ybx1, Yrdc, Zeb1, Zfp36
